Set: RSL24D1
Species: Homo sapiens
Database: Harmonizome dataset LINCS L1000 CMAP CRISPR Knockout Consensus Signatures
Description: ribosomal L24 domain containing 1. This gene encodes a protein sharing a low level of sequence similarity with human ribosomal protein L24. Although this gene has been referred to as RPL24, L30, and 60S ribosomal protein L30 isolog in the sequence databases, it is distinct from the human genes officially named RPL24 (which itself has been referred to as ribosomal protein L30) and RPL30. The protein encoded by this gene localizes to the nucleolus and is thought to play a role in the biogenesis of the 60S ribosomal subunit. The precise function of this gene is currently unknown. This gene utilizes alternative polyadenylation signals and has multiple pseudogenes. [provided by RefSeq, Jul 2012] (NCBI Entrez Gene Database, 51187)
Link: https://ncbi.nlm.nih.gov/gene/51187
Set type: gene perturbation
Association: gene-gene associations by differential expression of gene A following perturbation of gene B
Measurement: gene expression by L1000 assay

Increased expression (250):
PEG3 SELENOP RARRES1 CCNB1 KRT7 CAMK2N1 HOPX NPIPB3 THBS1 TOX3 PTGIS RNF128 ACTA2 NELL1 C3 DPYD F2RL1 MFAP5 MOXD1 PCNA NEBL KRT23 CALD1 FABP7 AMIGO2
RNASET2 PHLDA2 COG7 COL4A5 DCN SPINK2 LAMB1 PLOD2 CXADR GRB7 LIMCH1 IL32 PNMA2 HNMT GPX2 KCTD12 CHGB SSPN S100A7 TMC5 FCGBP ALDH1A3 CP AREG ABCA1
MANSC1 POSTN COLEC12 TPM2 ACTG2 MMD PPP1CB APOH BAMBI GJA1 F5 AKR1C3 NEDD9 FAM30A ABCC3 ZNF160 IL13RA2 WWTR1 MARCKS DAPK1 AKR1B10 MMP7 ADAMTS5 ADGRG6 F3
CD59 XIC ATP2A2 MS4A6A IGFBP1 SEMA3C TFRC DKK1 AP1S2 ATP5F1C FN1 ZMAT3 GMDS MITF PTPRO EDNRA ETFB RGS4 DOK5 TNFAIP2 TRAM1 DSP DDR2 CLEC7A PMEPA1
PLA2G2A CALML5 LAPTM4B BPHL TNS3 CD86 CYP24A1 CD46 PROM1 LITAF AHR GNG4 PRNP MME TNFSF13 TGM2 ATP8B1 EEF1A2 LAMA4 VCAN TMEM230 OSMR DSTN EDN3 PLN
GREB1 CD300A FXYD6 TYRP1 ADAM10 SPARC SSR3 CHI3L2 ATP11B GBP2 PALMD BTBD3 MEIS1 F2R BNIP3L CARS2 RUFY2 THBS2 CEMIP TM4SF1 GLS EHF GCNT3 EIF5A PPIC
DMD GSDME EHBP1 PLSCR4 PDZK1IP1 ENC1 PERP MMP12 SGCE MSR1 MREG TRIM22 MARCO SAMD4A GAP43 SPON2 FRMD4B ERMP1 CTSB TRIB2 SNCA SLC25A6 L1CAM VWA8 MAN1C1
KCNN4 CADM1 CARHSP1 TIA1 HEBP2 HOMER1 MPZL2 GTF2H2B FGB PKD2 GDE1 KLHDC8A YBX3 GTF2H3 GOLGA8A JAG1 PAM CRIM1 WFDC1 SNAI2 TNFRSF10B TUBB2A IL1R1 E2F2 SERPINF1
CTSK EFEMP1 RIN2 ANXA4 AHNAK2 DENND1B PHF11 MX2 SLC34A2 KLF10 NDFIP1 INAVA MBOAT7 SPON1 FZD1 IKBKE RFNG ODAM KLK10 TMX4 MEG3 COL6A3 JPT1 RRAS MUC16
SNHG32 MPHOSPH8 MATN3 FTH1 IL18 MS4A4A TXNDC9 NVL EREG TNFSF10 SULF1 FHOD3 RASSF2 NQO1 COQ8A EIF2S3 PLS1 PPA1 SOD2 OXA1L ADH1B PDZRN3 FGG CAV2 DZIP1

Decreased expression (249):
HSPA1A, MNAT1, BEX1, CPB1, TFF3, HOXC10, SLC25A13, LTF, LEF1, CAB39, HOXC6, MS4A3, STC2, SIRT3, CACNA2D2, SORD, NTRK2, ADIRF, ARG1, HAT1, CLC, BAG3, PDZK1, SERPINI1, CA12,
CHMP4A, MMP9, HSPB8, NIBAN1, LSM5, ESR1, TBC1D9, CIT, KRT15, GATAD2A, ARG2, PWP1, BMP2, DCLK1, IGFBP2, TPSAB1, CHD7, ELANE, APOLD1, H1-0, TARP, MRPS30, SUPV3L1, CD81, TSPAN13,
HNRNPA1, PRG2, RPA2, CDC7, ELN, AKAP8, MAGEA12, CANT1, SHMT2, SLC7A11, HMGN3, CRABP2, ASNS, TCN1, DEFA4, PCLO, BRD4, PARP2, OLFM4, H2BC12, RPS4Y1, G0S2, SLC7A8, CDC20, RHOB,
NSMCE4A, HNRNPM, MAGEB2, LAMP5, CEACAM8, CCNB2, CSRP2, ZW10, MSX1, MYBL1, STC1, SFMBT1, DBF4, SF3A2, LIMA1, POLR2A, MAGEA1, NOSIP, TPBG, PIP4K2C, STK10, PCSK6, NAA15, RFC5, CLPX,
HSPA4L, S100A12, AUTS2, AZU1, ETS2, BAZ1B, MT1X, GARS1, NDC80, DRAP1, PTK2, SIAH2, HEY2, H2BC9, KLF2, GAL, TARS1, RYBP, HNRNPA2B1, KRAS, MGAM, NAV3, GAB2, ORC5, NAT1,
RAB13, AZGP1, CBX5, ADIPOR2, ADRB2, UGCG, NPY1R, HIP1, CHAC1, FKBP4, SLC27A2, NEO1, AFG2B, MAGEA3, EFNA1, IL7R, FOXM1, TAF5, SLTM, CCN2, FKBP11, VRK1, SIX1, DNAJA3, RAPGEF5,
VRK2, CXCL1, RGS1, MEF2C, NEMP1, GSTP1, PNN, STAT1, POU2AF1, SPC25, CENPE, KIF4A, KEAP1, PLCXD1, SNAPC1, MARS1, OGA, MT1M, PSMD12, CST7, OS9, GSTA1, SLC19A2, BPI, PAN2,
PRIM1, DCK, WASF2, ARHGAP19, RGS2, INTS13, TFF1, CTSG, GOLIM4, DHCR24, EHD3, UAP1, KIF20A, RCAN1, MSMB, BAZ2A, MCM5, GZMK, TBK1, FTSJ3, HOXC4, DNMBP, EDRF1, PDE2A, DYNLL1,
NFATC3, XPNPEP1, FAM234B, TUBA3D, SOX9, STAG3, SMG7, NECTIN3, TAC1, PKP4, NUP50, SPAG5, KIF5B, POLG2, SYNE3, RANGAP1, BLTP3B, ZDHHC11, HPN, ELMO1, TIMELESS, CD79A, ENPP4, EFNB2, MDC1,
NASP, DDX23, AIFM1, NEDD4, PAX5, NGDN, CYP2E1, PLA1A, PSAT1, TBCD, PRSS8, MBNL1, CNDP2, TERF2, CDK4, FTO, PRTN3, BUB1, ADNP2, UBR7, RNF41, F7, MYC, KLHDC10
